# CPC014 PC3 24H-t3205-10.0

Organism: Homo sapiens
Source: Enrichr library LINCS L1000 Chem Pert
Set type: genes differentially expressed after treatment with a drug or compound
Resource: https://clue.io/

Up-regulated or higher (48):
- AAGAB (alpha and gamma adaptin binding protein)
- ADA (adenosine deaminase)
- ADH5 (alcohol dehydrogenase 5 (class III), chi polypeptide)
- ALDH1L1 (aldehyde dehydrogenase 1 family member L1)
- AP1S1 (adaptor related protein complex 1 subunit sigma 1)
- ARIH1 (ariadne RBR E3 ubiquitin protein ligase 1)
- ASAP2 (ArfGAP with SH3 domain, ankyrin repeat and PH domain 2)
- ATXN2L (ataxin 2 like)
- BBIP1 (BBSome interacting protein 1)
- CA14 (carbonic anhydrase 14)
- CACNA1I (calcium voltage-gated channel subunit alpha1 I)
- CCL17 (C-C motif chemokine ligand 17)
- CDC14A (cell division cycle 14A)
- CEP76 (centrosomal protein 76)
- CPD (carboxypeptidase D)
- CYP51A1 (cytochrome P450 family 51 subfamily A member 1)
- DCAF11 (DDB1 and CUL4 associated factor 11)
- DMWD (DM1 locus, WD repeat containing)
- FOXM1 (forkhead box M1)
- GPRASP3 (G protein-coupled receptor associated sorting protein family member 3)
- HSPA1L (heat shock protein family A (Hsp70) member 1 like)
- IDUA (alpha-L-iduronidase)
- IFT122 (intraflagellar transport 122)
- IGHM (immunoglobulin heavy constant mu)
- ITGB1BP1 (integrin subunit beta 1 binding protein 1)
- KCNJ1 (potassium inwardly rectifying channel subfamily J member 1)
- KCNJ12 (potassium inwardly rectifying channel subfamily J member 12)
- KIF15 (kinesin family member 15)
- KIF22 (kinesin family member 22)
- KNG1 (kininogen 1)
- L1CAM (L1 cell adhesion molecule)
- LMO4 (LIM domain only 4)
- NEU2 (neuraminidase 2)
- NFATC3 (nuclear factor of activated T cells 3)
- NUBP2 (NUBP iron-sulfur cluster assembly factor 2, cytosolic)
- OAS1 (2'-5'-oligoadenylate synthetase 1)
- PLCE1 (phospholipase C epsilon 1)
- PMAIP1 (phorbol-12-myristate-13-acetate-induced protein 1)
- PTPRC (protein tyrosine phosphatase receptor type C)
- SEC63 (SEC63 protein translocation regulator)
- SIGLEC8 (sialic acid binding Ig like lectin 8)
- SPICE1 (spindle and centriole associated protein 1)
- SYNRG (synergin gamma)
- TAF1D (TATA-box binding protein associated factor, RNA polymerase I subunit D)
- TCP11L1 (t-complex 11 like 1)
- ULK2 (unc-51 like autophagy activating kinase 2)
- WFDC8 (WAP four-disulfide core domain 8)
- ZSCAN32 (zinc finger and SCAN domain containing 32)

Down-regulated or lower (17):
- BCLAF1 (BCL2 associated transcription factor 1)
- CCL18 (C-C motif chemokine ligand 18)
- CENPE (centromere protein E)
- CEP57 (centrosomal protein 57)
- CFLAR (CASP8 and FADD like apoptosis regulator)
- DAXX (death domain associated protein)
- DHRS2 (dehydrogenase/reductase 2)
- DKK3 (dickkopf Wnt signaling pathway inhibitor 3)
- EML3 (EMAP like 3)
- GFI1B (growth factor independent 1B transcriptional repressor)
- OXCT1 (3-oxoacid CoA-transferase 1)
- PIN1 (peptidylprolyl cis/trans isomerase, NIMA-interacting 1)
- RAB11B (RAB11B, member RAS oncogene family)
- RFC2 (replication factor C subunit 2)
- STAT5B (signal transducer and activator of transcription 5B)
- TIMM17B (translocase of inner mitochondrial membrane 17B)
- ZNF586 (zinc finger protein 586)
